# RIOX1

Organism: Homo sapiens
Source: Harmonizome dataset CM4AI KOLF21J CRISPRi Gene Perturbation Atlas
Set type: gene perturbation
Association: gene-gene perturbation associations by differential expression of gene A following perturbation of gene B
Measurement: gene expression by RNA-seq

ribosomal oxygenase 1 (NCBI Entrez Gene Database, 79697)

Increased expression (213):
ART4, ARL13A, CD38, DBH, CHRNA1, WFDC8, SLAMF1, RP1, WT1, OR2AG1, PTH, LST1, TRPV5, TAS1R2, ACTL8, SETSIP, PSCA, RLBP1, SP6, BFSP2, GNAT3, SDR9C7, UGT1A6, FOXD4, IGFL2,
FAM180B, CD300E, NTRK1, CHRNG, SIX2, LRRD1, SRMS, RHOXF2B, PCDHB1, B3GNT6, TBATA, SPDYE11, LOC124901449, TDRD9, PCDH8, MEIOSIN, PTGFR, ANKRD34A, UNC45B, TRIM77, PECAM1, SLC23A3, OLFM4, CDKN2B, AFM,
SOX17, TSHZ1, ACKR5, CBLIF, CCN5, CCN3, CFAP65, GBP4, ZNF728, GPX5, TMPRSS3, ADRB3, H2AP, H3C3, CSNK2A2IP, DRC5, SPATA31F1, CIMIP2A, PRR20G, LITAFD, C4orf54, ZNF593OS, SRARP, ADRB1, GRAP,
CATSPER1, GAST, IL31RA, MAG, VSX2, CLDN2, C5orf52, MTNR1B, CDX2, SIM2, SH3TC2, GCSAM, DYNLRB2, GATA1, BEST3, ASIC3, LRRC71, IL1R2, CDKN2C, SLC12A3, PCDHA7, GALR2, NIPAL4, FIGLA, CALML6,
CYP26B1, HRCT1, EPX, PPEF2, POTEI, ANKRD2, RAB40AL, TBX1, PRR35, LYZL1, TEX36, NGB, A3GALT2, ITGBL1, VNN2, C11orf97, BTNL3, NPBWR1, POU2AF1, HSD17B13, CGB1, URAD, C18orf63, CCL17, EDN3,
CNTF, GLYATL3, SLC17A8, IFNK, GPR142, CPN2, EHF, ZPLD1, CCDC70, ERAP2, TECTB, FOXN1, SMPD1, TEX26, FAM9C, WFDC13, GALP, ARRDC5, PADI6, FCRL1, PRSS33, IL37, RXRG, HMGB4, NLRP3,
ANKRD30A, RASA4, MT1M, SPMAP2L, ANGPTL7, SCT, CAMK1D, SERINC2, APIP, VENTX, KIF19, GSTT2, KLHL6, RPL8, TECPR1, TSC22D2, THBS1, CCDC13, ANKRD24, NLRC5, SELENOS, ZNF763, STYXL1, SHC2, VWA1,
CASZ1, LGALS9, HADH, SLCO1C1, HCRT, GIPC3, OTP, PTPRQ, CLUL1, FHL5, NDP, MIP, KDR, SNX8, PLCZ1, CXCL2, BOLA1, XKR6, PLIN2, ENTPD7, CLEC4C, CPLX4, RGS5, MMS22L, RUMY1,
ADORA2B, CCNA1, SSC5D, ZFR, MNMIP1, NECAP1, METTL4, TMEM255B, LRRFIP1, METRNL, C6orf132, SPRED1, SYNM

Decreased expression (95):
- TM4SF20 (transmembrane 4 L six family member 20)
- PARP15 (poly(ADP-ribose) polymerase family member 15)
- TTC36 (tetratricopeptide repeat domain 36)
- BSX (brain specific homeobox)
- DRP2 (dystrophin related protein 2)
- GC (GC vitamin D binding protein)
- TMC2 (transmembrane channel like 2)
- SLC10A6 (solute carrier family 10 member 6)
- CHRDL2 (chordin like 2)
- HBZ (hemoglobin subunit zeta)
- SLX1A (structure-specific endonuclease subunit SLX1A)
- MFNG (MFNG O-fucosylpeptide 3-beta-N-acetylglucosaminyltransferase)
- SMIM45 (small integral membrane protein 45)
- AZGP1 (alpha-2-glycoprotein 1, zinc-binding)
- RIMBP2 (RIMS binding protein 2)
- MUCL3 (mucin like 3)
- CFAP418 (cilia and flagella associated protein 418)
- TBXT (T-box transcription factor T)
- SYT15 (synaptotagmin 15)
- SOAT2 (sterol O-acyltransferase 2)
- KCNT1 (potassium sodium-activated channel subfamily T member 1)
- MSX1 (msh homeobox 1)
- CFAP99 (cilia and flagella associated protein 99)
- ZNF492 (zinc finger protein 492)
- SPINK1 (serine peptidase inhibitor Kazal type 1)
- BIN2 (bridging integrator 2)
- C1orf105 (chromosome 1 open reading frame 105)
- TBC1D28 (TBC1 domain family member 28)
- IL1A (interleukin 1 alpha)
- P2RX1 (purinergic receptor P2X 1)
- GOLGA8H (golgin A8 family member H)
- ITGAM (integrin subunit alpha M)
- ANKRD33 (ankyrin repeat domain 33)
- CARD14 (caspase recruitment domain family member 14)
- CTNND1 (catenin delta 1)
- IER3IP1 (immediate early response 3 interacting protein 1)
- SPG7 (SPG7 matrix AAA peptidase subunit, paraplegin)
- SLCO5A1 (solute carrier organic anion transporter family member 5A1)
- LRRC37A (leucine rich repeat containing 37A)
- TMEM240 (transmembrane protein 240)
- RCE1 (Ras converting CAAX endopeptidase 1)
- CRADD (CARD and death domain containing adaptor protein)
- MRPS26 (mitochondrial ribosomal protein S26)
- SAPCD1 (suppressor APC domain containing 1)
- DNAJC5G (DnaJ heat shock protein family (Hsp40) member C5 gamma)
- ARGFX (arginine-fifty homeobox)
- CLCNKB (chloride voltage-gated channel Kb)
- UBR1 (ubiquitin protein ligase E3 component n-recognin 1)
- NLE1 (notchless homolog 1)
- NPR2 (natriuretic peptide receptor 2)
- PHTF1 (putative homeodomain transcription factor 1)
- TMA7 (translation machinery associated 7 homolog)
- ANKRD18B (ankyrin repeat domain 18B)
- SLC35E4 (solute carrier family 35 member E4)
- DHCR7 (7-dehydrocholesterol reductase)
- FHIP2A (FHF complex subunit HOOK interacting protein 2A)
- PRSS51 (serine protease 51)
- IDI2 (isopentenyl-diphosphate delta isomerase 2)
- AMER2 (APC membrane recruitment protein 2)
- PABPC1L2B (poly(A) binding protein cytoplasmic 1 like 2B)
- ATP1A4 (ATPase Na+/K+ transporting subunit alpha 4)
- PITX2 (paired like homeodomain 2)
- CFAP119 (cilia and flagella associated protein 119)
- DPCD (deleted in primary ciliary dyskinesia homolog (mouse))
- R3HCC1L (R3H domain and coiled-coil containing 1 like)
- MADD (MAP kinase activating death domain)
- ELL3 (elongation factor for RNA polymerase II 3)
- CCNK (cyclin K)
- SCARF1 (scavenger receptor class F member 1)
- WNT3A (Wnt family member 3A)
- ADGRG3 (adhesion G protein-coupled receptor G3)
- B3GNT8 (UDP-GlcNAc:betaGal beta-1,3-N-acetylglucosaminyltransferase 8)
- TPPP2 (tubulin polymerization promoting protein family member 2)
- AADACL3 (arylacetamide deacetylase like 3)
- UVRAG (UV radiation resistance associated)
- TSPAN13 (tetraspanin 13)
- CYB5R5 (cytochrome b5 reductase 5 (putative))
- ODC1 (ornithine decarboxylase 1)
- SYN1 (synapsin I)
- GMEB2 (glucocorticoid modulatory element binding protein 2)
- CRLF2 (cytokine receptor like factor 2)
- PPM1J (protein phosphatase, Mg2+/Mn2+ dependent 1J)
- LGALSL (galectin like)
- USP16 (ubiquitin specific peptidase 16)
- TSEN2 (tRNA splicing endonuclease subunit 2)
- FBXO44 (F-box protein 44)
- WIPF1 (WAS/WASL interacting protein family member 1)
- NRTN (neurturin)
- CNMD (chondromodulin)
- TUT7 (terminal uridylyl transferase 7)
- COQ5 (coenzyme Q5, methyltransferase)
- TAF1A (TATA-box binding protein associated factor, RNA polymerase I subunit A)
- CCDC74A (coiled-coil domain containing 74A)
- ZNF616 (zinc finger protein 616)
- RAC3 (Rac family small GTPase 3)
